# CPC016 A549 24H-tms-10.0

Organism: Homo sapiens
Source: Enrichr library LINCS L1000 Chem Pert
Set type: genes differentially expressed after treatment with a drug or compound
Resource: https://clue.io/

Up-regulated or higher (54):
- ACAA2 (acetyl-CoA acyltransferase 2)
- ADRA1A (adrenoceptor alpha 1A)
- AGL (amylo-alpha-1,6-glucosidase and 4-alpha-glucanotransferase)
- APEH (acylaminoacyl-peptide hydrolase)
- ARHGEF17 (Rho guanine nucleotide exchange factor 17)
- ATOSB (atos homolog B)
- BBLN (bublin coiled coil protein)
- CBLL1 (Cbl proto-oncogene like 1)
- CCKAR (cholecystokinin A receptor)
- CCP110 (centriolar coiled-coil protein 110)
- CEND1 (cell cycle exit and neuronal differentiation 1)
- CGGBP1 (CGG triplet repeat binding protein 1)
- CPD (carboxypeptidase D)
- CTSE (cathepsin E)
- DBI (diazepam binding inhibitor, acyl-CoA binding protein)
- DDX4 (DEAD-box helicase 4)
- DTL (denticleless E3 ubiquitin protein ligase adapter)
- EPHA3 (EPH receptor A3)
- EPS15 (epidermal growth factor receptor pathway substrate 15)
- ERAP1 (endoplasmic reticulum aminopeptidase 1)
- EXT1 (exostosin glycosyltransferase 1)
- FERMT2 (FERM domain containing kindlin 2)
- FXYD5 (FXYD domain containing ion transport regulator 5)
- GARRE1 (granule associated Rac and RHOG effector 1)
- GOLGA2 (golgin A2)
- IL16 (interleukin 16)
- IL5RA (interleukin 5 receptor subunit alpha)
- INF2 (inverted formin 2)
- INTS9 (integrator complex subunit 9)
- JMJD7 (jumonji domain containing 7)
- KLHDC8A (kelch domain containing 8A)
- LILRB3 (leukocyte immunoglobulin like receptor B3)
- MAP2K2 (mitogen-activated protein kinase kinase 2)
- MEIS3P1 (Meis homeobox 3 pseudogene 1)
- MLEC (malectin)
- MPZL1 (myelin protein zero like 1)
- MTMR7 (myotubularin related protein 7)
- NBR1 (NBR1 autophagy cargo receptor)
- NCR1 (natural cytotoxicity triggering receptor 1)
- NCR3 (natural cytotoxicity triggering receptor 3)
- NPBWR2 (neuropeptides B and W receptor 2)
- NR0B1 (nuclear receptor subfamily 0 group B member 1)
- OGFOD1 (2-oxoglutarate and iron dependent oxygenase domain containing 1)
- PGM5 (phosphoglucomutase 5)
- PLCE1 (phospholipase C epsilon 1)
- PLIN3 (perilipin 3)
- PLPBP (pyridoxal phosphate binding protein)
- PMP22 (peripheral myelin protein 22)
- POLR2I (RNA polymerase II subunit I)
- PTMA (prothymosin alpha)
- SHTN1 (shootin 1)
- SNHG20 (small nucleolar RNA host gene 20)
- TAPBPL (TAP binding protein like)
- WASHC3 (WASH complex subunit 3)

Down-regulated or lower (37):
- PTPN13 (protein tyrosine phosphatase non-receptor type 13)
- KNOP1 (lysine rich nucleolar protein 1)
- ATP6V1C1 (ATPase H+ transporting V1 subunit C1)
- NALF2 (NALCN channel auxiliary factor 2)
- CCL5 (C-C motif chemokine ligand 5)
- BCR (BCR activator of RhoGEF and GTPase)
- PRB1 (proline rich protein BstNI subfamily 1)
- ATRX (ATRX chromatin remodeler)
- AURKA (aurora kinase A)
- BLK (BLK proto-oncogene, Src family tyrosine kinase)
- FUBP1 (far upstream element binding protein 1)
- EHMT1 (euchromatic histone lysine methyltransferase 1)
- CIRSR (corepressor of RBPJ and splicing regulator)
- ABCG1 (ATP binding cassette subfamily G member 1)
- CLSTN1 (calsyntenin 1)
- FGF18 (fibroblast growth factor 18)
- DNAI2 (dynein axonemal intermediate chain 2)
- ITPK1 (inositol-tetrakisphosphate 1-kinase)
- SMYD3 (SET and MYND domain containing 3)
- AP1M2 (adaptor related protein complex 1 subunit mu 2)
- DPYD (dihydropyrimidine dehydrogenase)
- ARHGAP35 (Rho GTPase activating protein 35)
- ASF1B (anti-silencing function 1B histone chaperone)
- CCHCR1 (coiled-coil alpha-helical rod protein 1)
- TIPARP (TCDD inducible poly(ADP-ribose) polymerase)
- JAKMIP2 (janus kinase and microtubule interacting protein 2)
- PPID (peptidylprolyl isomerase D)
- CAPN9 (calpain 9)
- ABCF3 (ATP binding cassette subfamily F member 3)
- ATP2A3 (ATPase sarcoplasmic/endoplasmic reticulum Ca2+ transporting 3)
- RRAGA (Ras related GTP binding A)
- ESS2 (ess-2 spliceosome associated protein)
- DPY19L2P2 (DPY19L2 pseudogene 2)
- ADCK2 (aarF domain containing kinase 2)
- PVRIG (PVR related immunoglobulin domain containing)
- GDI2 (GDP dissociation inhibitor 2)
- ARHGAP15 (Rho GTPase activating protein 15)
